PNU-0230031-3732
Homo sapiens, Harmonizome dataset CMAP Signatures of Differentially Expressed Genes for Small Molecules

Set type: small molecule perturbation
Association: gene-small molecule associations by differential expression of gene following small molecule perturbation
Measurement: gene expression by microarray

Increased expression (98):
- ACTA1 (actin alpha 1, skeletal muscle)
- ACTN2 (actinin alpha 2)
- ADAM28 (ADAM metallopeptidase domain 28)
- APAF1 (apoptotic peptidase activating factor 1)
- ARHGEF17 (Rho guanine nucleotide exchange factor 17)
- BAIAP3 (BAI1 associated protein 3)
- BBC3 (BCL2 binding component 3)
- BCL2L10 (BCL2 like 10)
- C2orf72 (chromosome 2 open reading frame 72)
- CARF (calcium responsive transcription factor)
- CARTPT (CART prepropeptide)
- CDC25C (cell division cycle 25C)
- CDHR2 (cadherin related family member 2)
- CDO1 (cysteine dioxygenase type 1)
- CEL (carboxyl ester lipase)
- CLEC3B (C-type lectin domain family 3 member B)
- COPE (coat protein complex I subunit epsilon)
- DACH1 (dachshund family transcription factor 1)
- DNAH17 (dynein axonemal heavy chain 17)
- DOK1 (docking protein 1)
- DPY19L1P1 (DPY19L1 pseudogene 1)
- DVL2 (dishevelled segment polarity protein 2)
- EPHA5 (EPH receptor A5)
- ESR1 (estrogen receptor 1)
- EXOG (exo/endonuclease G)
- FAM110D (family with sequence similarity 110 member D)
- FAM184A (family with sequence similarity 184 member A)
- FANCA (FA complementation group A)
- FBXO40 (F-box protein 40)
- FCGR2C (Fc gamma receptor IIc (gene/pseudogene))
- FLJ22184
- FLJ42627 (uncharacterized LOC645644)
- GABBR2 (gamma-aminobutyric acid type B receptor subunit 2)
- GHRH (growth hormone releasing hormone)
- GNG3 (G protein subunit gamma 3)
- GPR19 (G protein-coupled receptor 19)
- GPRASP3 (G protein-coupled receptor associated sorting protein family member 3)
- GSPT1 (G1 to S phase transition 1)
- HNRNPD (heterogeneous nuclear ribonucleoprotein D)
- IDS (iduronate 2-sulfatase)
- IL32 (interleukin 32)
- IL36G (interleukin 36 gamma)
- ITPKA (inositol-trisphosphate 3-kinase A)
- JHY (junctional cadherin complex regulator)
- KCTD14 (potassium channel tetramerization domain containing 14)
- KIFC3 (kinesin family member C3)
- LOC157562
- LPL (lipoprotein lipase)
- LRP1 (LDL receptor related protein 1)
- MAPK11 (mitogen-activated protein kinase 11)
- MCF2L (MCF.2 cell line derived transforming sequence like)
- MEAK7 (MTOR associated protein MEAK7)
- MEF2D (myocyte enhancer factor 2D)
- MEGF6 (multiple EGF like domains 6)
- MST1 (macrophage stimulating 1)
- MYL11 (myosin light chain 11)
- N4BP2L1 (NEDD4 binding protein 2 like 1)
- N4BP2L2-IT2 (N4BPL2 intronic transcript 2)
- NEK9 (NIMA related kinase 9)
- NFATC4 (nuclear factor of activated T cells 4)
- NME5 (NME/NM23 family member 5)
- NPRL2 (NPR2 like, GATOR1 complex subunit)
- NUP214 (nucleoporin 214)
- OPRPN (opiorphin prepropeptide)
- ORAI2 (ORAI calcium release-activated calcium modulator 2)
- PATJ (PATJ crumbs cell polarity complex component)
- PCOTH (prostate and testis expressed opposite C1QTNF9B and MIPEP)
- PDE4D (phosphodiesterase 4D)
- PDGFA (platelet derived growth factor subunit A)
- PEX16 (peroxisomal biogenesis factor 16)
- PLCB1 (phospholipase C beta 1)
- POM121L2 (POM121 transmembrane nucleoporin like 2)
- POU2F2 (POU class 2 homeobox 2)
- PRB3 (proline rich protein BstNI subfamily 3)
- PRDX2 (peroxiredoxin 2)
- PTGDS (prostaglandin D2 synthase)
- R3HCC1L (R3H domain and coiled-coil containing 1 like)
- RASL11B (RAS like family 11 member B)
- RBM17 (RNA binding motif protein 17)
- RDH5 (retinol dehydrogenase 5)
- RGS5 (regulator of G protein signaling 5)
- SGCD (sarcoglycan delta)
- SOCS3 (suppressor of cytokine signaling 3)
- SOX2 (SRY-box transcription factor 2)
- SSTR4 (somatostatin receptor 4)
- SUV39H2 (SUV39H2 histone lysine methyltransferase)
- SYCE1L (synaptonemal complex central element protein 1 like)
- TADA2A (transcriptional adaptor 2A)
- TAOK2 (TAO kinase 2)
- TET3 (tet methylcytosine dioxygenase 3)
- TFEB (transcription factor EB)
- TK2 (thymidine kinase 2)
- TSPAN32 (tetraspanin 32)
- VPS41 (VPS41 subunit of HOPS complex)
- ZNF154 (zinc finger protein 154)
- ZNF219 (zinc finger protein 219)
- ZNF280B (zinc finger protein 280B)
- ZNF667 (zinc finger protein 667)

Decreased expression (98):
- ROM1 (retinal outer segment membrane protein 1)
- LDAF1 (lipid droplet assembly factor 1)
- ATP1A3 (ATPase Na+/K+ transporting subunit alpha 3)
- RFPL3 (ret finger protein like 3)
- LSM14B (LSM family member 14B)
- TCP10L3 (t-complex 10 like 3 (pseudogene))
- CYP2W1 (cytochrome P450 family 2 subfamily W member 1)
- INPP5B (inositol polyphosphate-5-phosphatase B)
- ZNF639 (zinc finger protein 639)
- CHST8 (carbohydrate sulfotransferase 8)
- GRB7 (growth factor receptor bound protein 7)
- LINC00312 (long independently transcribed non-coding RNA 312)
- FGL1 (fibrinogen like 1)
- PLK1 (polo like kinase 1)
- ERCC4 (ERCC excision repair 4, endonuclease catalytic subunit)
- SLC46A3 (solute carrier family 46 member 3)
- CIDEC (cell death inducing DFFA like effector c)
- GBP2 (guanylate binding protein 2)
- PTPRS (protein tyrosine phosphatase receptor type S)
- FOXRED2 (FAD dependent oxidoreductase domain containing 2)
- DSPP (dentin sialophosphoprotein)
- ARHGAP24 (Rho GTPase activating protein 24)
- RLN1 (relaxin 1)
- HOXB9 (homeobox B9)
- POLL (DNA polymerase lambda)
- SLC22A14 (solute carrier family 22 member 14)
- SLC67A1 (solute carrier family 67 member 1)
- ZFHX3 (zinc finger homeobox 3)
- AOPEP (aminopeptidase O (putative))
- IL7 (interleukin 7)
- AHSG (alpha 2-HS glycoprotein)
- H1-0 (H1.0 linker histone)
- MLYCD (malonyl-CoA decarboxylase)
- GLS2 (glutaminase 2)
- CES3 (carboxylesterase 3)
- ACP2 (acid phosphatase 2, lysosomal)
- MAGEH1 (MAGE family member H1)
- H2BC3 (H2B clustered histone 3)
- NFKBIB (NFKB inhibitor beta)
- H2AC11 (H2A clustered histone 11)
- CRMP1 (collapsin response mediator protein 1)
- PLCG2 (phospholipase C gamma 2)
- BTF3P12 (basic transcription factor 3 pseudogene 12)
- MYOZ3 (myozenin 3)
- COLGALT2 (collagen beta(1-O)galactosyltransferase 2)
- PSRC1 (proline and serine rich coiled-coil 1)
- GCNT2 (glucosaminyl (N-acetyl) transferase 2 (I blood group))
- PRAMEF11 (PRAME family member 11)
- C1orf54 (chromosome 1 open reading frame 54)
- CDH7 (cadherin 7)
- DDN (dendrin)
- AKR1C2 (aldo-keto reductase family 1 member C2)
- TRMT2A (tRNA methyltransferase 2A)
- TESPA1 (thymocyte expressed, positive selection associated 1)
- KLHL25 (kelch like family member 25)
- CAMK4 (calcium/calmodulin dependent protein kinase IV)
- STRN (striatin)
- ZNF749 (zinc finger protein 749)
- PGLYRP4 (peptidoglycan recognition protein 4)
- SH3TC1 (SH3 domain and tetratricopeptide repeats 1)
- TIPARP (TCDD inducible poly(ADP-ribose) polymerase)
- ADTRP (androgen dependent TFPI regulating protein)
- SNRPN (small nuclear ribonucleoprotein polypeptide N)
- H2AC14 (H2A clustered histone 14)
- CCT6B (chaperonin containing TCP1 subunit 6B)
- LIMD2 (LIM domain containing 2)
- GCNT1 (glucosaminyl (N-acetyl) transferase 1)
- PIN1P1 (peptidylprolyl cis/trans isomerase, NIMA-interacting 1 pseudogene 1)
- ADAM23 (ADAM metallopeptidase domain 23)
- IFT54 (intraflagellar transport 54)
- SFT2D2 (SFT2 domain containing 2)
- H3C3 (H3 clustered histone 3)
- INE1 (inactivation escape 1)
- PXMP4 (peroxisomal membrane protein 4)
- TRAC (T cell receptor alpha constant)
- SPANXC (SPANX family member C)
- ELSPBP1 (epididymal sperm binding protein 1)
- GAN (gigaxonin)
- INCENP (inner centromere protein)
- NPHP1 (nephrocystin 1)
- SIX3 (SIX homeobox 3)
- RAB30 (RAB30, member RAS oncogene family)
- H4C5 (H4 clustered histone 5)
- SLC16A6 (solute carrier family 16 member 6)
- MAP3K7CL (MAP3K7 C-terminal like)
- DYM (dymeclin)
- MDM4 (MDM4 regulator of p53)
- CENPE (centromere protein E)
- CDH19 (cadherin 19)
- PACS1 (phosphofurin acidic cluster sorting protein 1)
- ENTPD5 (ectonucleoside triphosphate diphosphohydrolase 5)
- CBL (Cbl proto-oncogene)
- SAYSD1 (SAYSVFN motif domain containing 1)
- ARMCX2 (armadillo repeat containing X-linked 2)
- PHEX (phosphate regulating endopeptidase X-linked)
- GABRB2 (gamma-aminobutyric acid type A receptor subunit beta2)
- AK5 (adenylate kinase 5)
- TNS4 (tensin 4)
